Macroh2A1-Depleted Imr90 Lung Fibroblasts GSE54846 1
Homo sapiens, Enrichr library RNAseq Automatic GEO Signatures Human

Study: GSE54846
Set type: genes differentially expressed between conditions of a GEO RNA-seq study

Up-regulated or higher (250):
ANXA1, CCDC80, RGMB, TRHDE, MAP1A, PUS7L, MET, MICAL2, MYOF, PRDX6, MPZL1, FGF2, MT-CYB, SIAE, IL7R, DDX21, GLIPR1, GDF5, P3H2, GLS, PICALM, GCNT4, TNFSF4, SPTAN1, ANKRD13A,
PTX3, SLC4A7, CLDN1, OPTN, ASCC3, NAV3, ARSJ, P4HA1, KIF1C, CALD1, TXNRD1, PCDH9, CCND2, HAS2, GPR176, BDP1, SSR3, BCAT1, NT5DC3, SERBP1, MTRNR2L1, TRAM1, MYBL1, MSN, PDK1,
HINT3, ABCC4, MACROH2A1, RP11-2C24.9, PALM2AKAP2, TMEM263, PRSS23, CPEB2, TOMM20, SMURF2, OXTR, UAP1, TMEM200A, INHBA, PLCB4, TSPYL1, CLTC, FGD4, USP53, HSPA4, TENT5C, SERPINE1, EML5, ATP2B4, MT2A,
NRSN1, PSG4, AOX1, UHMK1, KRT18, SERP1, NIPAL3, MT-ATP6, HSP90AB1, ACTR3, DNAJB4, FRMD6, DUSP14, CPA4, LMO7, VEPH1, CAPN2, RGPD6, CLDN11, DOCK10, PLOD2, LDHA, MTRNR2L6, CDC42EP3, WDR36,
COL11A1, MT-ND2, ARHGAP29, CNN3, GOLGA4, GBE1, DAB2, ANKRD1, GAS6, USO1, RGS4, ITGA6, NAA15, YWHAZ, MT-CO2, ACBD3, TGM2, ARPC5, SPCS3, ANXA2, FOXL1, ZNF106, CFL2, WNT5B, SHROOM3,
TPM3, STC2, EIF3A, GNG12, TSLIG3A, CADM1, ARF6, EIF5A, GFPT1, CCND1, MTRNR2L12, FMN1, CRIM1, TMEM47, HDAC9, LRRN3, SLC20A1, BMAL2, SLC39A14, TUFT1, MT-ND5, ATP8B1, SAMD4A, MT-ND6, ARHGAP18,
CD44, WDR43, PGM5P2, RPS16, SLC16A1, SGMS2, MT-ND1, FGF5, PVR, TM4SF1, RRAS2, LOX, NEGR1, LRRC17, DDAH1, DIO2, NSUN2, CDK6, PSMD2, RAB3B, CORO1C, EDN1, MT-ND3, NABP1, OXSR1,
ALCAM, SH3BP4, VPS13A, CTNNAL1, CANX, SERPINB7, MDM2, PTPN11, ABL2, NOTCH2, MEST, HSPA5, IPO7, RAB2A, HK2, ATP10D, RAI14, SETD7, ATP13A3, PHTF2, ZNHIT6, NDFIP2, UACA, PFN2, CITED2,
HSPD1, GMFB, ETF1, NRK, SDC4, SFRP1, CDC37, SLC20A2, MTRNR2L8, PALS1, TMF1, EVI5, KCNMA1, EZR, ABCF1, NF2, MMP1, SCN9A, NUCLEOLIN, RARS1, RIN2, BMPER, SELENOT, HSP90AA1, MT-ND4,
NPTX1, STARD4, NPM1, ENC1, HMGA2, CDC42, MT-CO3, ITPRID2, ACTR2, NEDD9, DCBLD2, SLC9A7, SLC2A3, DHCR24, PRPS1, MT-CO1, PCNX4, FBXW11, NEDD4, UGCG, EFNB2, KDELR2, SEPTIN11, CDV3, RTN4

Down-regulated or lower (250):
EYA4, CBS, HTRA1, SLC1A5, MN1, COL4A5, ANGPT1, LTBP4, IGFBP5, MOCOS, CSRP1, WNT2B, MANBA, PDGFRA, AKAP12, KLHL5, FMO2, PLAT, ADGRL3, WASH5P, MTR, C1R, VCAM1, IGFBP7, C1S,
PDE3A, TTC28, ANKRD10, MXRA5, COL15A1, P4HA3, ADH1B, COLEC10, RGCC, HDAC4, ADAMTS8, OBSCN, FAM20C, SLC2A3P1, FKBP9, ABHD5, KSR1, LAMB1, BOC, FOS, CFTR, SGCD, COL1A1, COL3A1, GRK5,
ARHGEF40, SGK1, TBX3, EMILIN1, COL5A2, KIF26B, RP11-162P23.2, NR4A1, CEMIP, KANK2, RNF213, LXN, TUBB2B, TGOLN2, COL6A2, PLEKHO1, ATP8B4, ACVRL1, SNED1, NBL1, COL6A3, PMP22, RHOBTB3, PHF10, MRC2,
ADAMTS5, TMEM107, GPCPD1, CTNND1, APOL6, ADGRA2, CACNA1H, DCN, EDNRB, GLUL, RGPD5, LAMA3, TMSB10, CCN2, PCOLCE, TMEM176B, GPC6, COL4A6, PLPP3, QSOX1, ADGRG6, PDGFRB, C7, PXK, MFAP4,
ADAMTS2, TP53I11, FBN1, TEK, SIPA1L2, ATXN1, LIMCH1, DNM1P47, PLPP1, TCF4, MMP2, HGF, FGF7, PHGDH, MCAM, CFH, NBPF8, LUM, COL6A1, CPZ, SSH2, NFATC4, WNT2, SPECC1, WFDC1,
COL4A1, MDK, PBX1, CSGALNACT1, PKDCC, FHL1, LAMA4, DDX39B, ARHGAP28, TRPA1, DCHS1, SLC44A1, WARS1, TGFBI, RASSF2, PLEKHO2, GAS1, PTK7, ANO4, FST, SHISA3, OLFML2A, CNTNAP3, AREG, COL4A2,
SVEP1, COL7A1, HSPA2, COL16A1, PDGFD, GABARAPL1, MLXIP, GTF2IP4, NPR3, LRIG3, PCDH18, SCUBE3, RHOU, GAS7, PTGS1, SLC4A4, TNC, PDZRN3, ABCA8, PIEZO2, KCTD3, FGL2, PDE7B, ABCA1, ADAMTS1,
EDNRA, PAPPA, RIPOR2, SLC39A6, DDIT4, B4GALT4, ID3, ROR2, PRKG2, IL16, KLF9, MASP1, SPRY1, MME, PDE4D, CLMP, KCTD12, SCN7A, NRP2, COL18A1, TRPC6, LTBP1, PLEKHA5, HMCN1, PCMTD1,
TCF12, FBLN1, COLEC12, GUCY1B1, KDR, FBN2, CRISPLD2, HNMT, RIMBP3C, AKR1C1, ANGPTL2, SOX4, NID1, ANTXR1, TSPAN12, COL14A1, RGS2, PLXDC2, ST3GAL1, PTGER2, MYO1B, ADARB1, COL1A2, CACNA1C, TGIF1,
MBOAT2, POLR2A, VLDLR, TMOD3, BDKRB2, BMP4, ID1, IL1R1, SMPDL3A, FLRT2, ADAMTS15, TNFRSF19, PTPRG, STOX2, TCF21, CHL1, TXNIP, ADAMTS9, RPS6KA2, PHLDA1, KLHL24, FBLN5, PLK2, PGM2L1, EPAS1
